# BRD-K93017276

Organism: Homo sapiens
Source: Harmonizome dataset LINCS L1000 CMAP Chemical Perturbation Consensus Signatures
Set type: small molecule perturbation
Association: gene-small molecule associations by differential expression of gene following small molecule perturbation
Measurement: gene expression by L1000 assay

Increased expression (201):
MMP12, CHD9, ANGPTL2, ENTPD1, RCBTB2, SLC26A2, FAIM, ATF1, SREK1IP1, SNX7, PPP1R11, MID1, TMBIM4, ZKSCAN1, CD58, AGL, CYP26B1, DENND5B, KCNK1, CLPX, SOBP, ZFHX3, TMEM260, SCAF11, PPP1CB,
LIMS1, PSMD7, ADGRG1, KCNJ8, HES1, MOCS1, NDUFAF4, MAGEA3, MRPS18B, KAT6B, ZNF430, ERGIC2, LRRC32, CCDC91, TCF7, RNF170, ZNF423, SOS1, TRIOBP, OPA3, ERC2, GARRE1, ADGRE2, BBIP1, DMAC2L,
RHOB, MAGEA12, MAGEH1, TMEM14A, PTPRCAP, ZMAT3, ZNF12, DIS3, COMMD8, PLCB4, CALD1, RMND1, VPS13C, PLCL1, MATN2, RBM3, PFDN4, TWF1, KRAS, FBN2, RB1, LPP, MTR, CYP3A5, PTGDR2,
KIF5B, INTS13, APPBP2, PTP4A3, USP14, SMYD2, ZEB1, MED13, TSPAN31, WNT2B, EFCAB11, MRPS15, FBN1, CYP4F2, DERA, SLC27A3, WNT5A, SEPTIN8, UNC45A, SEC23A, RAB31, PIBF1, LDLRAD4, JRKL, GALNT6,
GTPBP8, ARHGDIB, JADE3, SUPT3H, PELI2, MARCKS, TNFSF10, FABP6, C10orf95, BICD1, DICER1, RXYLT1, CKAP2, UBA3, YARS2, FGFBP1, ACKR3, ENPP2, KIF23, PDHX, KIF3A, ELAC1, S1PR1, MCAM, ZNF91,
RAB29, GNAQ, NUBPL, ZC2HC1A, NPR3, FOLH1B, SUCLG2, LPAR6, PDE3A, SPOCK3, TGFB1I1, GATC, POLH, WNT8B, LARGE1, RHO, MOG, ERAP1, RRM2, DELE1, LYPLA1, ITFG1, LEPROT, SNRPE, CCL22,
SPSB1, GPSM2, IER3, PLEKHA5, SULF1, MRPL57, HOXA7, TFEB, COG7, PTRH2, PDE3B, APOLD1, PSG1, MAGEA1, REL, TMEM106B, TLE5, AKT3, PLXNC1, SNCAIP, YEATS4, IRF4, SIAH1, SDHAF3, CRYBG3,
APOBEC3B, GOLPH3, ZNF652, HIF1A, IFT38, RYBP, ERO1A, MAGEA11, EBI3, VWA1, RFTN1, BIRC7, KHDRBS3, CYP21A2, XPNPEP2, MICU2, B9D1, CHMP1B, ADAM17, CEP350, GALNT2, SLC25A46, UGGT2, MAB21L1, ZNF44,
IL21R

Decreased expression (242):
APLP2, CHIA, B4GALT3, COX8A, TRAF2, SRF, CCT3, PRPF3, RAF1, PHGDH, USP21, TIMM22, PRUNE1, TRIP12, KLHL25, CDC25A, COASY, GUCY2D, TUBG2, CDK5RAP1, YKT6, TTC4, ARHGAP17, FXR2, AHSA1,
SCAMP3, SOX11, PARP11, STYK1, CHST8, SLC22A17, EXT1, SNF8, RECQL4, EI24, CA2, SUPT5H, BECN1, URGCP, BLCAP, CCND3, TRAK2, CNNM4, JAK1, FLAD1, PLA2G15, ZBTB14, SEMA4F, RPS6KA6, TYK2,
UTP6, DHX29, ITGB5, C11orf21, DPF1, DLG3, BSCL2, SLC3A2, ZNF862, ATP6V0C, GABRG3, SH3BGRL3, PARD6B, SELL, IRX5, SART1, NRGN, RTN3, PFDN2, AARSD1, SMPDL3B, CNOT9, BLVRB, SCTR, CALCOCO2,
ZDHHC7, CARS2, PLEKHB2, NOTCH2, USP39, EPHB6, ZNF365, PNP, CORO7, FEZ1, RNF114, CSNK2A1, CTNNBL1, KIF17, CLDN8, POU2F3, CDT1, ALK, SLC25A20, SNTA1, H2BC21, CACNG1, C1orf35, MARS1, HBB,
EIF4EBP2, WRN, SMARCA4, HAX1, LMAN2L, BMP7, MTMR10, VKORC1, GAL, ACAD8, PSMD1, POLR2L, RNF40, HBS1L, NUCB2, SLC35B1, PIK3R5, SUPT16H, RNF10, RECQL5, RRAGA, PPP1R7, BANP, DGKD, AUP1,
KDM2A, YBX1, LINC03124, TFIP11, SIDT1, ATP1A1, SLC1A1, M6PR, ASIC3, MYL7, RAB27A, KCNK7, GCC1, DIAPH1, ARCN1, RIGI, PI15, TUBGCP2, ESRP2, RETREG3, FAM117A, S100A14, CD300C, EHD1, ECM1,
SMG8, ART1, RAE1, KIR2DS4, MLX, ULBP1, IFNB1, TOP3B, MAP2K1, FAU, HSD17B2, MEF2D, CHRNE, MMP28, RSAD1, ERCC3, NENF, H2AC14, NDC1, SAE1, FARP2, GLOD4, ATP6V0A1, SERHL2, ATP6V1B2,
RPAP1, MAP2K5, POU3F1, FUS, PSME3, ADIPOR1, NPLOC4, GLB1, ADD2, GSPT1, POP1, NPY1R, ALDH9A1, KLHL18, SNIP1, DHX9, ADIPOR2, NFRKB, SNRNP70, PASK, PDHA1, TUBG1, ST14, SLC7A5, CEACAM7,
SPICE1, NXF1, DENND4B, AZGP1, NEDD8, MCM3AP, BTG2-DT, ARFIP2, GALNT3, PGC, PKMYT1, DDI2, NRDC, TCOF1, CDC6, CSN1S1, SSRP1, IL3, DGKE, DPAGT1, MKRN2, MUC6, NUP188, FOXJ3, COPS7B,
ELK1, IL23A, MAPKAPK2, PPP4R2, BTC, MLH1, CEP131, MYBL2, CASC3, YARS1, BTBD18, GAN, MEN1, KDM4A, SCPEP1, IFNA10, CRMP1
